Organism: Homo sapiens
Source: Harmonizome dataset CM4AI KOLF21J CRISPRi Gene Perturbation Atlas
Set type: gene perturbation
Association: gene-gene perturbation associations by differential expression of gene A following perturbation of gene B
Measurement: gene expression by RNA-seq

Increased expression (254):
HRH4, CNTNAP4, SH2D6, TMEM191B, TMEM171, SLC15A5, FAM90A1, CEP295NL, LILRB1, ASB12, OLFM4, HES3, RAX, SLC6A7, CARD18, CDH5, CHRND, WDR87, AKAP14, SCG2, ADGRE3, SERPINA11, TMEM176B, SCNN1G, ASPA,
NUGGC, TSHZ1, OR4D9, MYL2, NMUR2, TMEM132C, RNASE7, PRSS22, OR4E2, CHTF8, ZC2HC1B, LGALS2, HLA-DRB5, GPR26, SP7, TNFAIP3, BSX, PTGER2, PCDH8, LRRC10B, SLC28A3, CX3CR1, HBZ, CD34, TPBGL,
FAM90A11, UNC93A, HPS5, AVPR1B, PROP1, CLDN14, CLDN16, CD300LF, KRT80, SRGN, POC1B-DUSP6, ZAR1, KY, CSNK2A2IP, CIROZ, TEKTL1, TEX53, FAM240C, SERTM2, CPHXL, DUSP29, H2BC3, CBLIF, TMEM40, WNT16,
LY6H, CALCA, MAG, THPO, MAGEB3, CLDN9, RAB44, ACTL10, ATP13A4, PLCXD3, TAS2R5, SIM2, APOBEC4, ARMCX5-GPRASP2, SELL, TBX10, GATA4, GATA6, STARD6, OPN5, BLNK, CACNG2, C1QL2, MS4A6E, VPREB3,
CCDC27, RSAD2, ADGRD1, PRTN3, INSM1, ZNF541, ODF4, SIGLEC15, TG, CCDC152, TFAP2D, SLC25A34, IL12A, ZMYND12, OR3A1, SEL1L2, ABHD17B, KRT17, APOD, MAP6, TTC16, KLHL41, TEKT2, ERICH6B, P2RY13,
PCDHGA2, RSPH10B, TMEM204, GLT1D1, LRRK2, CYP1A1, C11orf97, ADORA3, PRSS2, QNG1, CD244, CPSF4L, GCOM1, NOX1, NKX6-2, IRX1, TMPRSS13, PPP1R27, C22orf31, ITGAM, SYT5, KCTD5, GJC2, IL37, KDM1A,
TEKT1, NEUROD2, GCNT3, MS4A12, CFB, ITGAX, IRX5, IRX4, C1orf185, JPH2, AMER3, EFCAB3, MEIS1, LAMP5, CD86, CNR1, PRAP1, PLA2G6, MAPK11, FEV, CALML6, SLN, FAM162B, RBPMS, INKA1,
NKD2, PCDHGC3, RFTN2, SPOPL, E2F2, GRHL2, CLU, TMEM151B, IFT140, TENM3, HDDC2, LATS2, ZCCHC10, NLRX1, VPS25, SULT1C4, POLK, PLA2G2A, MYCT1, FAM187B, MEAK7, PUDP, LSM10, ASF1B, LRRIQ3,
PTX3, LINC02610, ERCC2, MID2, HPD, ZNF585B, DENND5B, ZNF300, WDR47, SPSB3, SNRPA1, TAS2R31, THAP6, DISP3, ADD1, PPP1R15B, RGS19, RPS3, RGS17, OS9, IFT74, SPEN, DIPK1A, TXK, TMEM53,
SFXN2, MSANTD3, SLC16A13, TRAF2, ZSCAN5A, ZNF485, CRYM, RAB34, TLN1, PRDM5, RAN, SIRT1, UBAP2, CPLX1, HMX2, SHC4, ABCG5, PLAC8, ACTA2, SV2C, TMSB15A, SHLD3, KAT5, DESI1, NLGN4X,
CCDC167, SHISA4, RTN4RL2, BRAP

Decreased expression (127):
TLCD2 CALN1 HAPLN1 MAD1L1 HEPHL1 ADGRA2 WNT5B MEIOB MYO5C ZNF319 REEP1 DOCK10 CASP7 APOBEC2 ZNF517 SFRP4 PCDHB12 OVGP1 EFHB TM4SF20 TMEM229A YIPF7 ST8SIA4 CFAP99 ERVFRD-1
PODNL1 C3orf80 OVOL3 ADGRG4 OLIG3 SLC25A41 UNC13C SLC35D3 OPTC SQOR THTPA ISL1 UPK1A CFAP126 OR56A3 RAG1 ALOX15B C11orf91 YPEL4 KPNA7 ACP4 TRIB3 NFE2L3 NSMCE3 PARP2
MYO18A SERINC2 SERF1B BCL2L10 UBASH3B ENTREP1 CILP2 ZNF497 STARD10 RIPOR2 NUP37 POPDC1 OR2F1 SLC6A16 ZNF879 SLC6A15 CDH9 CMTR1 SPATC1L PRMT9 SUPT16H KHK TVP23B NCLN PLA2G10
TM7SF2 MYH2 TRAM2 TGFBRAP1 PIGO SHC1 SUPT6H SGCD VIPR1 FEM1A RNF207 CHCHD5 RAD1 EYS LYPD6B ZNF525 HSP90B1 METAP1D IGBP1 TSLIG1 ZSCAN26 CLMP FHL1 UBR1 KIAA0825
SULT1A1 EMG1 H3C1 IREB2 NPIPA6 KIFAP3 SOWAHC SELENOO TWNK AKNA HJURP CCDC12 GTF2IRD1 SEH1L CENPX BPNT2 BLOC1S4 PHLDB2 HNRNPK KIAA1614 PFDN1 TMEM91 TMEM125 MBNL3 GNG12
WFDC3 NREP

Set: MYF5
myogenic factor 5.  (NCBI Entrez Gene Database, 4617)
